7d MEF
Rattus norvegicus, Enrichr library TG GATES 2020

Set type: genes differentially expressed in rat or human cells and tissues after a compound
Resource: https://toxico.nibiohn.go.jp/english/

Genes (164):
Acss2, Adipor2, Adss1, Afg2a, Ahsp, Aimp1, Alas2, Aldh1a1, Aldh1b1, Alox15, Anxa3, Apoa4, Apobec1, Arhgap15, Arhgap27, Arhgap9, Armc9, Asns, Atg16l2, Atxn1l, Bcl3, C1qtnf1, C5ar1, Ca3, Capg,
Ccl21, Ccnd1, Ccnl2, Cd200r1l, Cd38, Cd5l, Cdc25b, Cdc50b, Chi3l1, Cmtm7, Coro1a, Crem, Ctse, Ctss, Cyp2d4, Cyp51, Dapk1, Dbr1, Defa5, Dsc2, Egr1, Lbp, Eif4ebp3, Elapor1, Erg28,
Evc, Extl1, Fcnb, Fgf1, Fgl1, Foxh1, Fxyd2, Gnat1, Gpt, Grtp1, Gsta3, Gucy1b2, Gulo, Hamp, Hbb-b1, Hbs1l, Hck, Hdc, Hebp2, Hmox1, Hopx, Hpgds, Hyls1, Id2, IGHM,
Igsf6, Il18, Il1r1, Il1rn, Il7, Insig2, Jak3, Junb, Kcnj15, Klf4, Klrg1, Lgals3, Lmo7, LOC684841, Lox, Ltbp1, Lurap1l, Mllt3, Nab2, Napsa, Nav2, Ncald, Nfkbiz, Nim1k, Nop58,
Nr3c1, Nrep, Nsmce3, Nudcd1, Nupr1, Omd, Orm1, Pcolce, Pf4, Pgap1, Phf19, Pira2, Pklr, Pltp, Plxnb1, Pou6f1, Prxl2b, Ptpn18, Qsox1, R3hdm2, Rab40b, Ratnp-3b, Rhbdf2, Rhd, Rnf144a, Rnpepl1,
Rsad2, S100a8, S100a9, Sds, Sema4a, Serpina7, Sez6, Shq1, Slc13a4, Slc38a9, Slc39a4, Slc46a1, Slc6a6, Slc7a7, Slco1a6, Slfn3, Slfn9, Smpd3, Stac3, Stat3, Swsap1, Tapbp, Tfrc, Tm7sf2, Tmcc1,
Tmem38b, Tnfrsf11a, Tnfrsf9, Trim36, Trim47, Trmt61a, Uba5, Unc5cl, Upp1, Vopp1, Wfdc21, Zfp322a, Zfp593
